Set: CAMSAP2
Organism: Homo sapiens
Source: Enrichr library LINCS L1000 CRISPR KO Consensus Sigs
Set type: genes differentially expressed after knockdown, knockout, mutation or overexpression of the named gene
Resource: https://maayanlab.cloud/sigcom-lincs/#/Download

Up-regulated or higher (240):
ACP1, ACP5, ADGRE5, ADM, AIM2, AKR1B1, ALOX5, AMIGO2, ANXA1, ANXA3, APOBEC3A, ARPP19, ASNS, ATF3, ATG101, ATP6V1C1, BIK, BIRC2, BIRC3, BTG1, BUD31, CALB1, CAST, CCL20, CCNG2,
CD3D, CD55, CD9, CDC50A, CDKN1A, CEACAM1, CEACAM6, CEMIP, CHAC1, CHIC2, CIB1, CITED2, CLDN10, CLIC3, CLIP4, COL11A1, CP, CRISP3, CRNN, CRYAB, CST1, CTSB, CTSC, CXCL13, CXCL8,
CXCR4, CYP24A1, DDIT3, DEFB1, DHRS2, DIO2, DNAJA2, DNAJB1, DNAJB2, DNAJC12, EGR1, EIF2S3, EIF5, EIF5A, ELF3, EMP1, ERAP2, EVI2A, FOSL2, GABRP, GADD45A, GBP2, GCNT3, GDF15, GHITM,
GLRX, GNG11, GNLY, GOLT1B, GPI, GPRC5A, GSTM3, GULP1, HK2, HMGA2, HMOX1, HS2ST1, HSPA1A, HSPA6, HSPB1, HSPE1, HSPH1, ID3, IFRD1, IGF1R, IL1R2, IL32, IL6ST, INHBB, INPP4B,
IRF1, ISG20, ITCH, ITGAV, JUNB, KLK10, KLK11, KPNA4, KRT14, KRT15, KRT16, KRT17, KRT18, KRT19, KRT7, KYNU, LBH, LCN2, LGALS2, LHFPL2, LITAF, LTF, LYN, LYST, MAGEA1,
MAGEA12, MAGEA3, MAGEA6, MAL, MAP4K4, MARCKS, MID1IP1, MITF, MME, MMP1, MMP11, MMP7, MRPS30, MT1E, MT1F, MT1G, MT1X, MTF2, MVP, NCK1, NMD3, NQO1, NT5C2, OGFRL1, OSBPL9,
P4HA2, PAEP, PAX5, PDCD10, PDZK1IP1, PEG10, PELI2, PFKFB3, PGGHG, PHLDA1, PHLDA2, PI3, PIK3CD, PITX1, PKM, PLAAT4, PLAC8, PLIN2, PMAIP1, PPP2CB, PSCA, PTX3, RALA, RBP4, REEP5,
RHCG, RIOK3, RNF167, RNF19B, RRAGD, RTCA, S100A11, S100A2, S100P, SAMD9, SAT1, SCEL, SERPINA1, SERPINA5, SERPINB1, SERPINB2, SFRP1, SGK1, SH3GLB1, SLC25A46, SLC2A3, SLC35A3, SLC38A1, SLC39A4, SLC6A14,
SLC7A11, SLPI, SMAP1, SPATS2L, SPR, SPRR3, STC1, STC2, STK24, STXBP2, TACSTD2, TCIM, TCN1, TFDP2, TFPI2, TGFA, TIPARP, TM4SF1, TMEM243, TMPRSS11E, TNFSF10, TNIP1, TRIB3, TSPAN1, TUBB2A,
UBE2E3, UCP2, UPP1, UQCRH, USP15, VAMP7, VTCN1, WFDC2, WSB1, ZBTB18, ZBTB35, ZNF185, ZNF430, ZNF91, ZYX

Down-regulated or lower (246):
ACKR3, ADAMTS1, ADGRG2, ADH1A, ADH1B, AHNAK, AKAP8, ANGEL2, ANP32E, ANXA6, APLP2, AQP1, ARHGEF10, ASPM, ATP2A2, B4GAT1, BCHE, BEX3, BMP7, C1R, C4BPA, CAMSAP2, CAND2, CBX5, CCND2,
CCNF, CD93, CDC20, CDC42BPA, CDH5, CFH, CFHR2, CFHR4, CHD1L, CHP2, CHRDL1, CLEC3B, COLEC12, COPS7A, CPNE3, CPQ, CPVL, CREG1, CRIP2, CTSO, CXCL14, CYP1B1, CYP2C8, CYP2C9, CYP2E1,
CYP3A4, CYP3A7, DCLK1, DEGS1, DESI2, DHFR, DMD, DNM1L, DSC1, DST, EIF2D, EMP2, EMX2, ENPP4, EPHB2, ERLIN2, F12, FABP1, FADS2, FANCL, FASN, FCGBP, FCGRT, FEZ1, FGFR3,
FGFR4, FILIP1L, FIS1, FKBP11, FKTN, FOXM1, FRZB, FUT1, FXYD6, GABBR1, GAS6, GATA3, GC, GNAQ, GOLGA8H, GPC3, GPER1, GRB7, GSTA4, HADH, HDAC6, HERPUD1, HGSNAT, HMG20B, HOXA5,
HSDL2, ICMT, IGFBP6, IPO9, ITGA7, ITIH1, JCHAIN, KANK2, KCTD3, KIF20A, KRT1, KRT2, LAMC1, LANCL1, LAPTM4B, LBP, LBR, LGALS4, LIG1, LIMA1, LMNB2, LTBP1, LYVE1, MAB21L2, MAOB,
MAPKAPK2, MCAM, MEF2C, MELK, MEOX2, MFAP2, MFAP5, MGP, MKNK1, MLEC, MMRN1, MPDZ, MPZL2, MTMR11, MTR, MUC2, MYH10, MYH11, NANOG, NCAPD3, NELL2, NES, NFASC, NFIB, NR5A2,
NRGN, NSD2, NT5E, NUCKS1, NUP133, NUSAP1, OLFM1, OTC, PARP1, PBX1, PBX3, PCGF2, PCK1, PCOLCE2, PDZD2, PER3, PFKL, PHKA2, PLA2G2A, PLD3, PLN, PLSCR4, PPA2, PPP2R1B, PRC1,
PRDX2, PRKDC, PRMT2, PRUNE2, PTGIS, PTP4A3, PTPRZ1, PXMP2, RAB40B, RAPGEF5, RBM8A, RBP1, RCAN2, REEP1, REG3A, RET, RGS5, RNASE1, RNASE6, RPA1, RTN1, RXRA, SALL2, SCGB2A2, SCRG1,
SDC1, SDF2L1, SELENBP1, SEMA3F, SERPINF1, SERPINI1, SI, SKP2, SLC37A4, SMTN, SNCA, SORBS1, SOX11, SPEN, SPINK1, SPINK2, SPRED2, SRPX, TCF4, TDO2, TFF3, TFR2, THYN1, TIMELESS, TIMP3,
TM4SF4, TMEM255A, TMEM45A, TMSB15A, TMT1A, TNC, TNKS, TRAPPC3, TSPAN13, TUBA1A, TUBB6, TYRP1, UCHL1, UGT2B15, UGT2B17, UGT2B4, UNG, WDR7, WFS1, XYLT1, ZW10
